ROCK1 knockdown 96h HA1E
Homo sapiens, Enrichr library L1000 Kinase and GPCR Perturbations

Set type: genes differentially expressed after knockdown, knockout, mutation or overexpression of the named gene
Resource: https://clue.io/

Up-regulated or higher (300):
ACKR5, ACSBG1, ACTA2, ACTN2, ACVR1B, ADAM15, ADAM22, ADAMTS8, ADARB2, ADGRB2, ADH7, ADRA1A, AGFG2, AGRP, ANKRD26, ANKS1B, APIP, APOBR, APOL1, ARFIP1, ARHGAP6, ARHGEF12, ARHGEF40, AZGP1P1, BCL11B,
BLTP1, BRD3OS, BRINP2, BSN, BTN2A3P, C5, CAMK2B, CCNG2, CCNO, CCR7, CD37, CEACAM8, CEP290, CEP63, CERS6, CFLAR, CHML, CHRNB4, CLCN5, CLEC16A, CLMN, CMKLR1, CNTNAP3B, COLQ, CPPED1,
CREM, CROCC, CSAD, CSF3, CTAGE1, CTDSP2, CTNNA3, CYP11A1, DDO, DDR1-DT, DKFZP434C153, DLGAP1, DOCK3, DOP1A, DUSP10, DYRK1A, ECE1, EDRF1, EIF1AY, EIF2S2, ELK4, ELOVL6, ENOX2, ENTPD7, ETS1,
ETV1, EXOC7, FAM120C, FAM131B, FAM186A, FAM224A, FARS2, FAS, FBXO46, FEM1B, FLJ11292, FLJ20712, FOXF1, FOXRED2, GABRA5, GARNL3, GATA3, GDF9, GEMIN7, GLUD1, GNG7, GP6, GPD2, GRK6, GRM8,
GSTCD, GSTO1, H3C6, HES2, HMGB3P1, HOXA2, HOXA7, HOXB3, HS2ST1, HS3ST3B1, IFNA10, IFT140, IL17A, IQGAP1, ITGB1, JAG1, JTB, KAT7, KDM5A, KDM5D, KIF16B, KPNA1, LAMA1, LARP7, LCOR,
LCT, LILRA1, LINC00588, LOC100130331, LOC100131510, LOC284244, LOC441204, LOC647070, LPP, LRFN3, LRP1B, LRRC42, LRTM1, LSM14B, LUZP2, LYRM9, MADCAM1, MAGEL2, MAP3K14, MARK4, MAST2, MBTD1, MC2R, MCF2, MEF2A,
MEIS3P1, MEN1, MEP1B, MGA, MGAT4A, MICOS10P1, MKS1, MPPED2, MTF1, MTMR9, MTPAP, MUSK, MYT1L, MZF1, NAA38, NAA40, NABP1, NCF1C, NCOA1, NENF, NIPBL, NPY6RP, NSUN7, OGDHL, OR52A1,
OR7C1, P2RY6, PABPC4, PCDHB13, PCDHGA8, PCDHGB6, PCNX2, PCYT2, PDE6D, PER3, PEX1, PEX16, PILRA, PIPOX, PLCB2, PORCN, POU2F1, PPEF1, PRKAA2, PRKG1, PSME2, PTEN, PTPRD, PTPRN2, QSER1,
QTGAL, RAB40A, RAD17, RAD50, RAP2B, RARS2, RASA3, RBP4, RGS7, RHOB, RIGI, RIMS2, RND3, RNF31, RNFT1, RPL23AP7, RPS2, RSPH14, RUNX3, SCIN, SCN3B, SCN9A, SDAD1, SEPTIN4, SETX,
SFI1, SHPK, SIM1, SLC24A1, SLC25A3, SLC2A9, SLC39A9, SLC43A1, SLC5A7, SLC66A2, SLCO1A2, SMR3A, SNAP91, SNN, SOCS1, SOS2, SREBF1, SRPK2, ST3GAL1, STARD8, STK10, STXBP6, SYF2, SYN2, SYT2,
TAC3, TAF6, TAOK3, TAP2, TAS2R14, TBC1D12, TBC1D22B, TBR1, TBX4, TCAF1, TCF20, TEX261, TKFC, TMED10, TMEM212, TNNI3K, TOPBP1, TRPC3, TRPM3, TTLL5, TTTY2, TWF1, UBE2K, UBE2O, UGT2A3,
UNC119, USP34, USP9Y, VAV1, VHL, WASL, WDTC1, WIF1, YBX2, ZBED4, ZBTB39, ZBTB40, ZC3H7B, ZCCHC2, ZNF222, ZNF224, ZNF23, ZNF277, ZNF287, ZNF442, ZNF492, ZNF518A, ZNF571, ZNF576, ZNF614

Down-regulated or lower (300):
ACAT1, ACTR1A, ADAMTSL4, AHDC1, AMACR, AMN, ANP32CP, APC2, APOM, ARAP2, ARMC9, ARNT2, ASIC4, ATP2A1, ATP2C1, ATP5MC3, BECN1, BEGAIN, BIRC5, BIRC7, BRCA2, C14ORF56, C19orf53, CABP1, CABP5,
CACNA1B, CALY, CAMK2G, CAMK4, CAPN10, CARD10, CATSPERG, CC2D2B, CCAR2, CCDC134, CCDC28B, CCDC33, CCL27, CCNL2, CD1D, CDC20, CDKN2B, CDX4, CFAP410, CFAP74, CHRDL1, CHRNB3, CLCN1, CLDN9, CMC4,
CNGB1, CNPY2, COPS3, CRCP, CRYGC, CSTF2, DBNDD1, DDAH1, DDX1, DHPS, DKC1, DNAH2, DNAH9, DNM1, DOK3, DRG1, DUSP3, DVL3, EFCAB6, EFCC1, EFNA5, EIF4G2, EMC9, ESR2, ETV4,
EXOSC2, FAM110D, FBXL8, FCRL2, FGF16, FGF23, FGF3, FGF8, FLJ11710, FOXE3, FOXP3, FUT5, GDAP1L1, GFRA2, GGTLC2, GINS4, GLMN, GNAT1, GNAT3, GP1BB, GPR45, GRHPR, GRID2, GSAP, GUCA1B,
H1-1, H2AJ, H4C6, HAO2, HGSNAT, HNF1A, HRH1, HTR6, HTR7, IBA57, ICMT, IDH3B, IGFBP3, IGHV5-78, IGLV3-19, IKZF4, IL17RC, INSL6, INTS11, IPO4, IQSEC2, ITGAE, ITPR3, KCNC2, KCNH1,
KCNQ2, KDM4C, KIF15, KIF1C, KIR2DS5, KIR3DS1, KLK12, KMT2D, KPNA3, KRT37, KRT83, KRT85, KSR1, L3MBTL1, LARGE1, LCE2B, LIME1, LINC00312, LMNA, LOC399491, LOC440434, LOC440792, LRRC41, MAGEA10, MAP2K7,
MAP4K2, MARK3, MBL1P, MECR, MGAT5, MIOS, MOSPD2, MRPL48, MS4A5, MT2A, MTCH2, MTMR1, MTNR1B, NAA35, NCAPD3, NCAPG2, NCLN, NDUFB7, NGB, NHERF2, NIN, NME1, NOCT, NOVA2, NSUN5,
NUAK1, NUCKS1, NUDCD3, NUDT3, NUDT7, OR2F1, OR2J2, OR3A2, OR7A10, OR7A17, PADI1, PAK4, PAX1, PBOV1, PCDH8, PCDHB11, PCYT1B, PDCD1, PFN1, PHLDB1, PIGQ, PLAC1, PLAU, PLCD1, PNLIP,
POLQ, POLR2C, POLR2L, POU6F1, PPIB, PPP1R3A, PPP2R5A, PPY2P, PRDM5, PRKACG, PRMT7, PRPS1L1, PRX, PSG5, PSMD13, PSPC1, PSPN, PTPN11, PVT1, PWP1, QPCTL, QRICH1, RAB2A, RARB, RBMX2,
RGSL1, RNH1, RPL13P5, RPL8, RPS12, RPS29, RPS3A, RPS6, RPS6KA6, RPSA, RTCA, SAA3P, SBNO1, SCGB1D2, SDF2, SDK2, SERPINA6, SGCD, SHH, SLC20A2, SLC30A5, SLC39A4, SLC9A3, SMAD6, SMO,
SOD3, SPRY4, STUB1, SURF2, TAF9, TAF9B, TAPT1, TAS2R9, TCP11, TEKT2, TES, TEX13A, THAP11, THAP3, THOC5, TMEM187, TMEM208, TMPRSS11E, TNFSF12, TNIP3, TOR1A, TP73, TPI1, TRBV10-2, TRGV5,
TRIM17, TRPA1, TSPAN15, TSSK1B, TTI2, TUB, TUBGCP2, UBE3A, UBL4A, UNC5B, VANGL1, VCL, VCX2, VIM, WDR91, WNT2B, WNT8B, YEATS4, YY2, ZNF124, ZNF24, ZNF593, ZNF76, ZPR1, ZSCAN16
